Gene list: Ethylene Glycol-352 mg/kg in Water-Rat-Kidney-3d
Species: Rattus norvegicus
Database: Enrichr library DrugMatrix
Set type: genes differentially expressed in rat or human cells and tissues after a compound
Resource: https://ntp.niehs.nih.gov/drugmatrix/

Up-regulated or higher (409):
Atp5mc1, Bsg, Nit1, Timm13, Atp5po, Pkib, Mrps11, Atp1b1, Rnf181, Fmc1, Nat8f3, Klk1b3, Cbr4, Glod5, Amhr2, Ttc1, Grpel1, Akt2, Mrps5, UGT1A6, Ldha, Gfm1, Upb1, Serf2, Atp6v1h,
Gemin6, Ctsf, Slc7a9, Cdk1, Snw1, Mcrip2, Inmt, Tmt1a, Ciao2b, Snx3, Ssna1, Timm21, Sdhb, Ufsp2, Ndufs7, Fcgrt, Mtch2, Selenof, Gatm, Rnf7, Prpsap2, Eif2s2, Cib1, Cd53, Psmb10,
Mrpl9, Rpl6, Hao2, Faap20, Slc22a2, Plac8, Crym, Col4a5, Psmd13, Tmem205, Araf, Amacr, Pip4k2c, Glyatl2, Esd, Tarbp2, Dusp7, Atp5pb, Mgat3, Pabir1, Taldo1, Eef1e1, Selenop, Auh, Cox7a2l,
Fuom, Acd, Ccl6, Bkgd, Atp5mc2, Ggh, Sod1, Psma6, Snx2, Cd63, Ephx2, Rnf114, Kifc1, Nit2, Mrpl41, Acaa2, Pef1, Slco1a1, Atp6v1c1, Papss1, Ywhah, C19h19orf53, Cox18, Babam2, Slc22a18,
Tacr1, Acadm, Ddx27, Sar1b, Pnpla2, Mrpl53, Cox14, Smim14, Psmd5, C1h11orf98, Ibsp, Cpt1a, Sert1, Gstp1, Higd2a, Rarres2, Arid2, Igsf11, Mag, Polr1c, Rhoc, Csde1, Lamtor1, Nubp1, Ugdh,
Rps3a, Cndp1, Agxt2, Bri3, Scnm1, Adi1, Tmem223, Chst10, Psma1, Pold4, Pbld1, Ndufa3, Kiaa1191, Pdcd6ip, Tff3, Sub1, Prkra, Ndfip1, C18h18orf32, Tceal8, Cyp2e1, Adprs, Rela, Fcf1, Psma2,
Tnfsf13, Stmp1, Trir, Anapc2, Slc38a3, Npc2, Calml4, Tmem126a, Mrps7, Emc6, Crtap, Atp6v1f, Tmem14c, Bdh2, Tmem147, Fh, Pex39, Trappc1, Iah1, Coa4, Hsbp1, Epcam, Samm50, Itm2c, Mrps33,
Decr1, Sft2d1, Rida, Abhd14b, Gadd45gip1, Psmd3, Gclc, Gsta3, Imp3, Fxyd2, Akr1a1, Sccpdh, Kmt2b, Me1, Btf3, Folr1, Fbxl5, Mgst1, Hspa8, Hibadh, Selenbp1, Slc25a45, Krt7, Timm10, Sephs2,
Dnpep, Ndufb11, Gchfr, Hdac6, Nae1, Odc1, Nlgn2, Prr14l, Mrpl32, Dram2, Slc7a7, RT1-Da, Tmlhe, G0s2, Vps29, Ppa1, Degs1, Pnp, Echs1, Thap3, Cox7b, Cycs, Gpx8, Mrps24, Irf9,
Mrps16, Psmb7, Gnmt, Uqcc2, Tpm4, Tmed7, Cryz, Pole4, Tmem256, Atp5mc3, Mrps25, Ddc, Smad5, Lactb2, Apoo, Prkd3, Dapk1, Plpbp, Npm1, Txn1, Ran, Dus1l, Timm17a, Pfdn1, Serp1,
Thnsl2, Glul, Marchf6, Nsmce1, Gsta2, Srsf5, Dnaja2, Mpc1, Lias, Lamp1, Macir, Golga7, Fbxo9, Lamtor2, Cltrn, Dio1, Acadl, Rnf5, Kif21a, Grn, Nme3, Pnrc2, Scoc, Sdcbp, Rbm3,
Os9, Lage3, Ankrd37, Sult1c2a, Timm23, Maf1, Ptpro, Farsb, Acadvl, Maf, Scp2, Ephx1, Adora3, LOC302085, Churc1, Eci3, Fmo1, Kcna2, Arpc1b, Psmd6, Hnmt, Aifm1, Trappc6a, Nipsnap1, Cmbl,
Nme1, Cdo1, Snx5, Lyz2, Mcee, Septin4, Usp5, Gdi2, Hoga1, Mccc1, Utp3, Atp6v0e2, Cela1, Apoa1, Slc6a18, Atp6v0b, Emc3, Ppp1ca, Rab5if, Eif5, Cops9, Gc, Nudt7, Mrpl43, Jagn1,
Cyp51, Bzw1, Cdc42, Eef1b2, Tbca, Pccb, Zfand6, Idh3g, Il33, Dohh, Id3, Hadhb, Agrn, Rps10, Sec11a, Cth, Acsm2, Rraga, Ppp2ca, Cstb, Ezr, Hprt1, Slc37a4, Mtmr6, Pck1,
Polr2g, Timm8a1, Glrx3, Psme1, Ndufb8, Hikeshi, Prdx1, Fam174a, Nr1h4, Polg2, Rps20, Hacl1, Tsen34, Kmt5a, Klc4, Ccni, Nsmce2, Mrpl15, Zfp746, P4hb, Rps17, Sostdc1, Necap1, Hadh, Slc3a1,
Sec31a, Nedd4, C1h11orf58, Prss8, Phpt1, Slc22a1, Sfr1, Msrb1, Pfdn5, C5h1orf210, Dusp11, Cpq, Sdhd, Ciao2a, Polr2c, Dmac1, Cyb5a, Ethe1, Ppp1r1b, Cnppd1, Pxmp4, Ubl3, Lypla1, Kgd4, Fn3k,
Mrps23, Emc2, Ssr2, Abca2, Mat2b, Rab29, Nfe2l2, Skic8, Cisd1

Down-regulated or lower (191):
Abhd17c, Acads, Acss2, Acta2, Acy1, Acyp1, Adamts1, Akap17a, Akr7a3, Amfr, Angel2, Ankrd13c, Anp32a, Anpep, Ap2m1, Apoe, Arap1, Arf4, Arl2bp, Atp2b1, Atp5f1a, Atp5mf, Atrnl1, Bckdhb, Bex3,
Btg2, Bud31, Calb1, Canx, Ccn2, Cdv3l1, Cfl1, Cisd3, Clcnka, Clta, Cmpk1, Cnn3, Coq9, Crat, Cryab, Cul3, Cx3cl1, Cxxc5, Defb1, Depp1, Dgkg, Diaph1, Dpp4, Dusp3, Eef2,
Egf, Ehd1, Eif5b-ps1, Emc10, Etnk1, Fahd2a, Fam120a, Fbp1, Fbxw5, Fdx2, Flna, Fos, Fth1, G6pc1, Gadd45a, Gpx3, Gstm1, Gstt3, Hmga2, Hmgn1, Hnrnpm, Hrg, Hspa5, Id2, Ifrd1,
Igfbp5, Ip6k1, Irak1, Irf2bpl, Jun, Kank1, Klc1, Klf9, Lamtor3, Ldhal1, Ldhb, Lix1l, LOC103690178, LOC690109, Lrp2, Med23, Mif, Mpp1, Mrfap1, Mrpl27, Mtss1, Mxd4, Myh9, Ndrg1, Ndufa5,
Ndufb10, Nfib, Nnt, Nomo1, Nxt1, Olfml1, Osgin1, Pah, Palm2akap2, Pals1, Pdia3, Pdlim5, Pdrg1, Pecr, Pgcka1, Pgk1, Pld2, Pnrc1, Popdc2, Ppfibp1, Ppp1r1a, Ppp2cb, Pqbp1, Prph, Psma4,
Psph, Pts, Pyroxd2, Rab11fip3, Rab6a, Rbm39, Rbm8a, Retsat, RGD1561181, RGD1565157, Rhcg, Rpl10, Rpl10a, Rpl23, Rpl29, Rpl32, Rps11, Rps19, Rps6, Rps8, Rpsa, Sec61a2, Septin9, Sertad2, Slc25a30,
Slc35b2, Slc38a2, Slc4a4, Slc7a12, Smpd1, Snx6, Son, Sparc, Spop, Spp1, Spp2, Sptbn1, Stat3, Stmn1, Stt3b, Tgm2, Tgoln2, Tln1, Tmed9, Tmem150a, Tmem65, Tollip, Tpcn1, Tpm2, Tpt1,
Trak1, Trim35, Tsc22d1, Txnip, Umod, Uqcrh, Vegfa, Vim, Vps37a, Wbp1l, Wsb2, Xpo7, Ybx1, Zeb1, Zfp36, Zfp36l1
